# MRC2

Organism: Homo sapiens
Source: Harmonizome dataset CM4AI KOLF21J CRISPRi Gene Perturbation Atlas
Set type: gene perturbation
Association: gene-gene perturbation associations by differential expression of gene A following perturbation of gene B
Measurement: gene expression by RNA-seq

mannose receptor, C type 2. This gene encodes a member of the mannose receptor family of proteins that contain a fibronectin type II domain and multiple C-type lectin-like domains. The encoded protein plays a role in extracellular matrix remodeling by mediating the internalization and lysosomal degradation of collagen ligands. Expression of this gene may play a role in the tumorigenesis and metastasis of several malignancies including breast cancer, gliomas and metastatic bone disease. [provided by RefSeq, Feb 2012] (NCBI Entrez Gene Database, 9902)

Increased expression (246):
GABRA4, RAB7B, PCDHGA9, GJB3, ABCC11, ASGR2, COPZ2, TPBGL, RSPO3, NIM1K, SLC22A11, C22orf42, SLFN12L, SLCO2B1, GPR132, PDZD9, SLC37A2, LORICRIN, RAX, FNDC8, SHOX2, DRC1, PITX2, ADAP1, KCNK2,
FCER1G, VMO1, MYO16, TAS2R10, SPMIP10, GABRA6, HES7, OSR2, SSTR1, DSG3, NRAP, MUC5B, DAPP1, GHRHR, NEU4, C19orf67, SHCBP1L, ATOH8, ATOH1, DIRAS3, OR4D9, ACY3, HES2, GRIFIN, SPAG6,
OR6J1, MYOM3, B3GNT8, PNOC, SLC23A3, PECAM1, RFPL3, ADGB, POSTN, TDRD9, CRX, LGI1, GNG13, PODN, GPR151, ACKR5, SLC7A13, GBP2, OR2T8, TMIGD1, TMPRSS3, TNFSF8, RDH8, RAB36, TSPAN8,
NFILZ, CFAP299, CLEC20A, EPCIP, PNMA6F, FAM240A, ADAMTSL4-AS2, NOTCH2NLB, NHERF4, H4C15, TRIM75, GLYATL1B, GATA2, GATA6, PARVG, ALB, CATSPERH, SLC26A9, ADGRE1, ASPDH, TXNDC8, NDST4, PCDHB1, FOXA1, CST11,
P2RY2, MEP1A, KL, NDP, C6, SASH3, GJD2, INSRR, TBX5, NR1I3, GGT5, PRODH2, BTNL2, NUPR1, PLGLB2, P2RY13, MUC17, HRCT1, CATIP, CMPK2, EGR4, FUT6, SIRPD, LAMP3, LENEP,
MAB21L2, PAGE4, SERINC4, KLHL1, EFCAB9, RBMXL2, ARHGAP20, AQP4, CRYBB2, GLOD5, PCDHGB2, GML, ECE2, FEZF2, CPO, SLC34A1, TG, TPPP2, MAGEA12, ROS1, MSMP, SLN, NPR3, FOXG1, POU4F1,
KCNA1, GPT, PPP1R27, SLC17A3, GOLGA8N, OR52N1, EFCAB12, CHRDL2, DMRT1, SIGLEC16, B4GALNT1, LHX2, CTRB1, CSF1R, LRRC25, NKX6-2, COL8A2, EBI3, FGFR2, KLHL12, MAP3K15, CLK3, CYP2R1, LRG1, TUBGCP6,
RARRES2, AMOTL2, GLIS3, PPIL1, CAVIN4, CAMK1G, PNMA2, NOXRED1, DYNC1LI2, IRAK1BP1, STOM, WHAMM, PRTG, SIL1, TMOD4, BCO1, DPF3, MBTPS2, ALG10, ANGPTL1, NKAIN1, FUT3, TTLL5, PEMT, CMTM3,
NEFM, RAD54B, LANCL3, ACTR5, CFAP95, ATP13A4, UBE2J1, PIK3C2G, FAM47E, GPRC5B, C1QTNF4, VPS52, KCTD16, NELFE, OFD1, SRXN1, VEGFB, FBXO38, PPP1R3F, MRI1, PLAGL1, EEFSEC, PCID2, LANCL1, CMAS,
DHRS1, MLLT11, LSM6, AKAP12, SNRPN, NPW, CYREN, PWWP2A, PGLS, C17orf75, FTCD, DHRS4, HIP1, ZBTB49, OTX2, ZNF628, DIXDC1, TRRAP, NATD1, NEMF, EIF3H

Decreased expression (146):
G0S2, GLRB, CLCNKA, NPPC, COLEC10, CHADL, EGFLAM, PDE6A, ALK, TMC2, DMP1, CPZ, ITK, GPR26, SLC10A6, CD80, MAFA, ASCL5, PTAFR, SLC25A41, ADAM33, SLC4A9, TTC21A, CYP3A43, ST18,
ZFP57, FXYD3, COL28A1, LINC02268, MCHR1, KLHDC8A, GIPC3, TMEM184A, HAS1, CFAP141, IHO1, SERPINB8, OPTC, C10orf105, UBA7, STX11, WDR64, APOB, IL12RB1, FNDC9, C7orf57, GRIN1, ALPK2, TAS1R1, PDF,
LGSN, LGALS2, IL40, PAPOLB, CLTRN, PKD1L1, TMEM41A, C5orf63, CNOT9, VWCE, SLC35F4, ALDH2, PACRG, CMYA5, RPAIN, LAT, ARSL, AKAP10, COMMD6, LRRC75A, TCEANC2, HEXD, POU3F1, H4C11, SLITRK3,
OST4, PEX14, EDEM1, EIPR1, RASGRP2, TBC1D1, KCNK13, APOBEC3H, ITGB1BP2, ZNF235, PPP1R12A, ALG8, C4orf51, SERPINB4, LIPH, DUSP26, NME5, ARID3B, PHEX, AKAP14, ARL11, GPR146, TDRP, PTPRB, IL15RA,
PCIF1, GREB1, TTLL6, SLC24A3, DIAPH1, SCD, DOK5, FBXO31, ABRAXAS1, MST1R, CA1, PPM1F, ABHD18, PLEKHG4B, NTPCR, SLC7A7, MYOCD, FAHD1, RWDD2A, IL7, ABCC1, SLC35E3, LSM10, SLC24A1, NHSL2,
EGLN2, NRXN2, CCDC106, SMC2, ZFYVE28, PDE6G, ARGLU1, POLR3E, SOX11, PRRG4, ADCYAP1R1, SOBP, DPEP1, TIMP2, MUS81, RNF6, DHPS, MCM5, MAN2C1, MTR, FKBP1B
